Set: LJP009 A549 24H-ZM-447439-10
Species: Homo sapiens
Database: Enrichr library LINCS L1000 Chem Pert
Set type: genes differentially expressed after treatment with a drug or compound
Resource: https://clue.io/

Up-regulated or higher (31):
ALDOC, ANXA4, BTG1, BTG2, CCNG2, CYP51A1, DCLK1, ELOVL6, FADS1, FADS2, FDFT1, FGFR2, GRB7, GSDME, HMGCR, HMGCS1, HMOX1, IDH1, LDLR, LSS, MSMO1, PLEKHM1, PTGS2, PTP4A1, SCD,
SLC16A6, SLC1A1, SQLE, TM7SF2, TPP1, VAT1

Down-regulated or lower (11):
MMP12, USP1, PITX1, TXNDC9, ARHGDIB, GZMB, HNRNPH1, CDCA4, GBP1, PRIM1, CCNA2
